# BRD-K18909381_CGS 12066B_HA1E_24.0_h_10.0_um

Organism: Homo sapiens
Source: Harmonizome dataset LINCS L1000 CMAP Signatures of Differentially Expressed Genes for Small Molecules
Set type: small molecule perturbation
Association: gene-small molecule associations by differential expression of gene following small molecule perturbation
Measurement: gene expression by L1000 assay

Increased expression (54):
- HMGCS1 (3-hydroxy-3-methylglutaryl-CoA synthase 1)
- HSPA2 (heat shock protein family A (Hsp70) member 2)
- SLC2A10 (solute carrier family 2 member 10)
- SCNN1A (sodium channel epithelial 1 subunit alpha)
- DEFA4 (defensin alpha 4)
- TM7SF2 (transmembrane 7 superfamily member 2)
- S100P (S100 calcium binding protein P)
- CHGB (chromogranin B)
- CCND2 (cyclin D2)
- NEAT1 (nuclear paraspeckle assembly transcript 1)
- SERPINA1 (serpin family A member 1)
- COL4A5 (collagen type IV alpha 5 chain)
- C14orf132 (chromosome 14 open reading frame 132)
- FTH1 (ferritin heavy chain 1)
- SOX2 (SRY-box transcription factor 2)
- 1060P11.3
- PRKACB (protein kinase cAMP-activated catalytic subunit beta)
- RNF167 (ring finger protein 167)
- NTS (neurotensin)
- INSIG1 (insulin induced gene 1)
- IDI1 (isopentenyl-diphosphate delta isomerase 1)
- CLC (Charcot-Leyden crystal galectin)
- KCNJ2 (potassium inwardly rectifying channel subfamily J member 2)
- SPRR3 (small proline rich protein 3)
- RPS4Y1 (ribosomal protein S4 Y-linked 1)
- DES (desmin)
- DHCR7 (7-dehydrocholesterol reductase)
- STOM (stomatin)
- AHNAK2 (AHNAK nucleoprotein 2)
- EBP (EBP cholestenol delta-isomerase)
- GREM1 (gremlin 1, DAN family BMP antagonist)
- GSN (gelsolin)
- IFITM1 (interferon induced transmembrane protein 1)
- FDFT1 (farnesyl-diphosphate farnesyltransferase 1)
- SCD (stearoyl-CoA desaturase)
- CLGN (calmegin)
- GRN (granulin precursor)
- PRKAR2B (protein kinase cAMP-dependent type II regulatory subunit beta)
- MSMO1 (methylsterol monooxygenase 1)
- HMGCR (3-hydroxy-3-methylglutaryl-CoA reductase)
- PEG3 (paternally expressed 3)
- SQLE (squalene epoxidase)
- ATP1A2 (ATPase Na+/K+ transporting subunit alpha 2)
- C7 (complement C7)
- ARG1 (arginase 1)
- ACAT2 (acetyl-CoA acetyltransferase 2)
- DTX4 (deltex E3 ubiquitin ligase 4)
- COL4A6 (collagen type IV alpha 6 chain)
- CD52 (CD52 molecule)
- CEACAM5 (CEA cell adhesion molecule 5)
- ACOT7 (acyl-CoA thioesterase 7)
- FADS2 (fatty acid desaturase 2)
- PTN (pleiotrophin)
- FADS1 (fatty acid desaturase 1)

Decreased expression (31):
- LOX (lysyl oxidase)
- CCL2 (C-C motif chemokine ligand 2)
- ENO1 (enolase 1)
- REEP5 (receptor accessory protein 5)
- ESR1 (estrogen receptor 1)
- CFLAR (CASP8 and FADD like apoptosis regulator)
- COL11A1 (collagen type XI alpha 1 chain)
- EFNB2 (ephrin B2)
- FOSL1 (FOS like 1, AP-1 transcription factor subunit)
- TIMP3 (TIMP metallopeptidase inhibitor 3)
- SMYD2 (SET and MYND domain containing 2)
- ICAM1 (intercellular adhesion molecule 1)
- TPM4 (tropomyosin 4)
- PLAU (plasminogen activator, urokinase)
- SMURF2 (SMAD specific E3 ubiquitin protein ligase 2)
- SINHCAF (SIN3-HDAC complex associated factor)
- TM4SF1 (transmembrane 4 L six family member 1)
- CD99 (CD99 molecule (Xg blood group))
- HSPA1A (heat shock protein family A (Hsp70) member 1A)
- FOLR1 (folate receptor alpha)
- MOK (MOK protein kinase)
- SLC5A6 (solute carrier family 5 member 6)
- LY75 (lymphocyte antigen 75)
- IER3 (immediate early response 3)
- AK2 (adenylate kinase 2)
- NFKBIA (NFKB inhibitor alpha)
- POSTN (periostin)
- ANXA2 (annexin A2)
- RIOX2 (ribosomal oxygenase 2)
- PDLIM5 (PDZ and LIM domain 5)
- TNFAIP6 (TNF alpha induced protein 6)
